DOCK7
Homo sapiens, Harmonizome dataset LINCS L1000 CMAP CRISPR Knockout Consensus Signatures

dedicator of cytokinesis 7. The protein encoded by this gene is a guanine nucleotide exchange factor (GEF) that plays a role in axon formation and neuronal polarization. The encoded protein displays GEF activity toward RAC1 and RAC3 Rho small GTPases but not toward CDC42. Several transcript variants encoding different isoforms have been found for this gene. [provided by RefSeq, Dec 2012] (NCBI Entrez Gene Database, 85440)

Link: https://ncbi.nlm.nih.gov/gene/85440
Set type: gene perturbation
Association: gene-gene associations by differential expression of gene A following perturbation of gene B
Measurement: gene expression by L1000 assay

Increased expression (250):
SSBP2, IFI27, XIC, CYP4B1, ISG15, IFI44L, MX1, LSM5, CPE, IFIT1, LAMP3, SCNN1A, EGR2, FLRT3, RGCC, IFI44, ADGRG2, IFI16, TMSB15A, BST2, RBMS1, EGFL6, DNAJA3, NPIPB3, HACD3,
DMAC2L, FOXO1, LRRFIP1, CD93, SST, RSAD2, MCL1, NUDT9, DEFB1, ADGRL2, STK10, GUSBP3, FRY, C7, PDZD2, CTSC, SERPINA5, LGALS3BP, CLIC5, ATF3, CDH5, FABP5, CADM1, NID1, FGFR1,
CD55, SRSF1, HERC5, TPM4, ITIH5, KLF6, HSPD1, GTF2H2B, IFIT3, ARG2, RNF125, PTGIS, USP15, CARHSP1, IL32, DDX21, UQCRC2, SERPINB9, CRABP2, ARPP19, ASAP1, COG7, NFATC3, FGF13, OAS1,
ASS1, OAS3, GDE1, STXBP2, EXOC5, ANOS1, CXCR4, TGFBR3, ALDH5A1, RARRES2, TMEFF1, PRDX2, TNFSF10, STAT3, SFTPB, TRAM1, RRS1, BTG3, OAS2, DAZAP2, CA2, KRT18, RUFY2, ADH1B, TFDP1,
SP110, GAB2, MX2, CLDND1, COL14A1, MMP2, OGN, GCH1, TUBB2B, CD36, MECOM, HSPE1, PPP1R16B, GPC3, FILIP1L, TMEM100, CD99, SPON1, PBX3, TACSTD2, MPHOSPH8, DCTN4, BEX4, KLF7, SYNPO,
RSL1D1, CAV1, TAC1, RIGI, HYAL1, UBE2E3, PXDN, HSPB8, LMCD1, IRF7, HILPDA, BFAR, ST6GALNAC5, DENND1B, TREM1, CANX, PLEKHA1, NDUFAB1, JCAD, CD200, IGF2BP3, PTGER3, SAMD9, SLC25A6, JPT1,
TCF21, NFATC2IP, AICDA, BCAT1, TNS1, SULT1A1, CAV2, MFAP4, CLEC2B, MAGT1, FABP4, ENSA, NSG1, MRPS28, IDS, IFITM1, EEF1A2, SERINC5, CCL14, RPS26, GALNT6, RAN, SLC25A5, PEG10, ZNF721,
GIMAP4, EGR1, CXCL10, FRZB, CCT5, GSTA1, FBXO21, MRPL19, NKX2-1, KIF2A, HOXB2, ANXA3, NPM1, DCHS1, DCN, SOX17, ZNF207, SLC35E3, PCBP1, RAB1A, IFIH1, IFI6, MYO1B, COPA, FBXL12,
HOXB6, MID1IP1, NPR1, F2RL1, TRIM22, MGP, MPPED2, ZFPM2, GPR171, PELI1, ID3, NDUFS4, ERGIC2, NAP1L1, MAPK1, COL15A1, ME2, DKK3, ATAD2, CYP1A1, EMP2, RCBTB2, TMEM230, ZNF44, ATP5MC3,
FHL1, HAPLN1, ZNF652, STOM, EIF3M, ZNF160, EMCN, DKK2, GOLM1, ID4, LUM, FGG, RPL10, MOB4, BPHL, LYPD1, MPZL2, NEK7, OASL, SLC6A14, SLBP, EDNRB, CLEC2D, PCK1, ALB

Decreased expression (249):
LTF, MAP7, S100A8, TMEM158, TXLNA, TPSAB1, TSPO, GALNT1, DDAH1, SERPINE2, TIMM22, RARRES1, BASP1, FTH1, SNCA, RPS4Y1, CXCL5, LCN2, TCN1, S100A9, CYBA, EMP3, ARHGAP22, PTP4A2, TNC,
SATB2, TSPAN4, CHI3L1, HTRA1, SPRY2, CHST2, OLFM4, MYB, SPOCK1, RTN3, EFHD2, NID2, CEBPA, IPO13, NPC2, PITX3, GFAP, VCAM1, ZBTB38, POU2AF1, TFF1, FCGBP, KRAS, SPATA20, ABCC3,
EFNB2, TRIB2, ADAMDEC1, CXCL1, PFKL, IGFBP1, CA12, KDM5D, PTK2B, CXCL3, TFF3, VAV3, SORBS2, DGKZ, GPX2, SDC1, PMP22, MED22, P4HTM, AXL, PTPRD, JAG1, RAPSN, CD38, TECR,
TRIM29, TULP4, SLC26A2, TOB1, ADD3, SRPX, UBE2M, NOTCH2, GET1, AKR1B1, TENT5C, SOX9, P3H2, KYNU, EML3, FADS1, ZBTB18, KRT15, ITGB4, C3, KRT5, SNRNP70, MARCKSL1, VEGFC, LGR5,
CXCL8, MMP7, MAP3K5, TTC38, DEPTOR, ARPC4, APMAP, DPP6, LSS, HLA-DOB, MMP12, CLGN, CTSZ, CPSF4, PERP, BIN1, DPM3, RANGAP1, CSGALNACT1, IGFBP4, PROM1, CD177, MACROD1, UBE2S, PLA2G7,
TPCN1, PNKP, GSAP, LTBP2, KANK1, IGFBP6, IKBKE, GADD45A, CCDC92, IL7, MMP9, TGFB1I1, FPR1, NT5E, PCDH9, SSX2IP, PDE4DIP, PADI2, NSMF, ICA1, GOLIM4, ABHD2, BHLHE41, STEAP3, HLTF,
SLCO1B3, PRKACB, ABHD14A, APOC1, EIF1AY, PLPP3, VOPP1, FGFR3, PDLIM4, CD9, FUCA1, AKR7A2, CLCN3, S100A6, PRR7, KCNJ16, CST7, GSDME, PTGES2, MAP2K2, CD8A, SNRNP40, ATP6V0A1, QPCT, SPINK4,
SREBF2, TBC1D16, CD84, LTBP1, ZMIZ2, GRAMD4, MFHAS1, RGS4, CD320, SMAD2, MET, BNIP3, H2BC12, ZIC1, DRC9, RRAGA, ATP6V0E2, SAFB2, MAPT, PI3, SMURF2, CTSK, LIPG, SYNE1, PHGDH,
CD79A, PIP5K1C, CAMP, ABCF3, SIK1, HMG20B, E2F2, APOBEC3B, FAM171A1, DCT, SLC14A1, AGR2, MBL2, LMNA, RETSAT, NNMT, MAD1L1, KRT14, GNA11, BPI, NAV3, BUB3, PLCB3, APBA2, ATP13A3,
ADAMTS1, TNFRSF17, SIGLEC15, FST, GGA1, ZNF580, KIAA0930, REPIN1, CEMIP, IL7R, NOSIP, CPSF1, PCYT2, APOC2, YKT6, KCNN4, BAZ1B, LPAR1, PKM, EHD2, PIK3CB, GMDS, TNFAIP3, LRBA
